Simvastatin-1200 mg/kg in Corn Oil-Rat-Liver-3d
Rattus norvegicus, Enrichr library DrugMatrix

Set type: genes differentially expressed in rat or human cells and tissues after a compound
Resource: https://ntp.niehs.nih.gov/drugmatrix/

Up-regulated or higher (253):
Aacs, Cxcl10, Manba, Gars1, Ripk3, Psmd2, Asic3, Rpl23, Ldha, Fkbp1a, Bri3, Pcbp1, Sars1, Nsdhl, Lamp1, Cyp8b1, Scarb1, Ldhal1, Adtrp, Rabep1, Olig1, Mfsd2a, Ctsl, Hadh, Cyb5b,
Acox1, Anpep, Ppp1ca, Rdh11, Rack1, Ube2l6, Alb, Atp5mc2, Cdv3l1, Me1, Smim14, Fdft1, Ube2z, Cd63, Mrps5, Arl4a, Rpl39, Pold4, Psmd3, Lactb2, Npm1, Arf4, Ehhadh, Vps51, LOC679725,
Pxmp4, Crot, Tmem14c, Fads2, Plin3, Rad23b, Slc3a2, Ptpn7, S100a16, Psmb7, Comtd1, Eif4a1, Smad5, Ebp, Etf1, Ywhag, Pnpla2, Rai14, Tprg1l, Acta2, Eif2ak4, Stap2, Cavin3, Msmo1, Cyp51,
Sult1e1, Tfg, Sptbn1, Cyp3a23-3a1, Btf3, Rsad2, Myadm, Mrps27, Ncl-ps1, Hmgcs1, Eif2s2, Hadhb, Aldh3a2, Helz2, Eif5, Spon2, Ppp2r1b, RGD1563521, Psma6, Ifrd1, Slc2a2, Crat, RGD1565157, Rrp7a, Ebpl,
Vkorc1, Comp, Ppp2ca, Mrpl17, Copa, Tln2, Hacl1, Tecpr1, Comt, Oasl, Lsr, Orm1, Rps17, Egln1, Hmgcr, Pdk4, Sqle, Clu, Dhdds, Fam98a, Mpnd, Atp6ap2, Ghdc, Lage3, Gc,
Bex3, Ipo7, Klf6, Anapc2, Jagn1, Pip4p1, Hsd17b7, Rps20, Tat, RGD1561181, Stat2, Rps3a, Npc2, Jpt2, Apol9a, Ppcs, Eif2s1, Tnfrsf12a, Dstn, Tbca, Acaa2, Sub1, Acss2, Plpp2, Rpl10,
Psmd13, Psma4, Katnbl1, Commd6, Tmem254, Pabir1, Hspb8, Pgap6, Dsp, Nap1l1, Acsl4, Ccng1, Fabp1, Apoa1, Shfl, Rras, Tmem147, Hspa8, Secisbp2l, Mvk, Nudt7, Igsf11, Taldo1, Ctsf, Rexo2,
Pttg1ip, Psmc4, Fads1, Pgam1, UGT1A6, Idi1, Rpl10a, Wdr83os, Eif3g, Pmvk, Akr1c14, Sc5d, Rpsa, Cstb, Stat3, Psmb3, Tubb4b, Usp18, Shmt2, Bzw1, Trnt1, Psmc1, Fabp2, Cyp17a1, Mtus1,
Fasn, C1qbp, Dhrs7, Tmem97, Slc22a18, Timm17a, Ube2f, Psmd4, Plbd2, Hsd17b12, Acaa1b, Usp5, Gstm1, Acly, Nsun2, Acsl5, Cidea, Pnp, Mrnip, Cpt1a, Nfe2, Myh9, Mvd, Vmp1, Ilk,
Irf7, Rab11a, Vdac2, Ywhah, LOC120102456, Kcna2, Copz1, Odc1, Epcam, Sar1b, Lss, Ifit3, Tor3a, Timcc, Canx, Iars1, Oas1k, Elovl6, Minpp1, Ndufa3, Acsl3, Psma5, Fabp7, Gadd45a, Rps6,
Mrfap1, Ran, Cast

Down-regulated or lower (347):
Aadac, Aadat, Abat, Abca8a, Abcb11, Abcb6, Abcc6, Abhd14b, Abi1, Acads, Acadvl, Acat1, Acp2, Acy1, Adh1c, Adh4, Adhfe1, Adi1, Adora3, Agt, Ahcy, Aif1, Akr1d1, Akr7a3, Alad,
Alcam, Aldh6a1, Amacr, Anapc11, Ang, Ankrd13c, Aox1, Apcs, Apoa2, Apoa5, Apoc1, Apoe, Arf5, Arhgef19, As3mt, Asgr1, Asgr2, Aspg, Atp5f1a, Atp5f1c, Atp5mc1, Atp5mf, Atp5pb, Avpr1a, Azgp1,
Baat, Bckdhb, Bkgd, Bola1, Bsg, C1qb, C1qc, C2, C3, C4bpa, C4bpb, C5l1, C9, Ca3, Ca5a, Carhsp1, Ccl6, Cd14, Cd302, Cd74, Cdc50a, Cdip1, Cdo1, Cebpa, Cept1,
Ces1c, Ces1e, Cisd1, Clp1, Clpx, Cmbl, Copz2, Cox19, Cox7b, Cp, Cpb2, Creg1, Creld2, Csad, Csrp1, Cth, Ctsc, Cxcl12, Cxxc5, Cyb5a, Cycs, Cyp1a2, Cyp2a2, Cyp2c11, Cyp2c22,
Cyp2c6, Cyp2e1, Cyp2f4, Cyp3a18, Cyp4f6, Cyp7a1, Dcxr, Ddc, Depp1, Dgat2, Dhrs3, Dhtkd1, Dio1, Dnajc15, Dnajc9, Dnase1l3, Dpys, Echdc2, Echs1, Eci3, Ei24, Emc3, Enpp1, Enpp3, Ephx1,
Ephx2, Erp29, Esd, Etfb, Ethe1, F10, Fah, Fam162a, Fbp1, Fbxo9, Fcgrt, Fcna, Fetub, Fgb, Fh, Fmo1, Ftcd, G0s2, G6pc1, Gadd45gip1, Gamt, Gbe1, Gcgr, Gchfr, Gck,
Gckr, Gclc, Gclm, Gjb1, Glod5, Gls2, Glul, Gne, Gnmt, Gnpnat1, Grhpr, Grpel1, Gsta2, Gstt3, Hal, Hibadh, Hmga2, Hrg, Hsd17b2, Hsd17b6, Hspa5, Htra1, Id2, Insig2, Itih3,
Itih4, Ivd, Khk, Klkb1, Kmo, Kynu, Lamtor2, Laptm4b, Lcat, Lgals8, Lipc, Lman1, LOC120101643, LOC685548, Ltap1, Lypla1, Macrod1, Maob, Mbl1, Mcee, Mdh2, Mgst1, Micos10, Mif, Mpc1,
Mpst, Mrpl15, Mrpl16, Mrps35, Msrb1, Mst1, Mtarc1, Mtarc2, Mxd4, Napa, Naxd, Ndufa5, Ndufb10, Ndufb11, Ndufb5, Ndufb7, Ndufb8, Nfe2l2, Nfib, Nipsnap1, Nipsnap3a, Nit2, Nlgn2, Nlrp6, Nme2,
Nnt, Nqo1, Nr0b2, Nr1h4, Nrep, Nt5e, Oaf, Os9, Osgin1, Otc, Pacc1, Pah, Pbld1, Pccb, Pck1, Pdia3, Pdia4, Pdia5, Pecr, Pemt, Pfdn5, Pgk1, Pigr, Plaat3, Plg,
Plpp3, Polg2, Pon1, Pon2, Pop5, Popdc2, Ppa1, Ppp1r3c, Prdx1, Prdx4, Proc, Prodh1, Prodh2, Prph, Psmg1, Ptgr1, Pts, Pxmp2, Rab38, Rarres2, Rbp1, RGD1309362, RGD1564906, RGD1565889, Rida,
Rnase4, Rnls, Rpl12, Rpl32, Rpl6, Rps11, Rps8, RT1-Da, Sccpdh, Sdc2, Sdf2l1, Sdhb, Sec11a, Sec11c, Selenbp1, Selenop, Selenow, Serp1, Serpina3c, Serpina3m, Serpind1, Slc10a1, Slc19a2, Slc22a1, Slc22a7,
Slc37a4, Slc40a1, Slc66a2, Slco2b1, Snrnp25, Sod1, Sparc, Spc24, Srd5a1, Ssna1, St3gal6, Stac3, Stmn1, Stt3b, SULT1C1, Sult2a1, Swi5, Tars1, Tcp1, Tent2, Tmed7, Tmed9, Tmem176a, Tmem205, Tmem218,
Tmem256, Tmem53, Tpt1, Tram1, Tsku, Tst, Tyrobp, Ugp2, Ugt2b15, Uqcc2, Uqcrc2, Uqcrh, Urah, Urod, Vegfa, Vtn, Wbp1l, Wfdc2, Yipf1, Zfand6, Zfp36l1, Znrf1
